SRP14
Homo sapiens, CM4AI KOLF21J CRISPRi Gene Perturbation Atlas, Harmonizome

Up-regulated genes (364):
HSPD1, SUGT1, MAB21L4, SKI, CDH22, RPS2, S100A1, GDF7, ZBED6, MTHFD2, MORC4, LAMP5, COQ2, HPR, C2orf78, RTL5, RPS8, IL6ST, TRIM15, CLN3, OR9A2, CD160, BGN, GBA3, RGS13,
SHC4, TPT1, PTPN20, PRR22, HAUS5, CD96, RPLP0, COMMD10, INPP5B, KLF4, VAMP1, RGS9BP, SLC6A17, BUB1, RPL13, SP5, VSTM2A, TXNRD2, LOC122526780, CHRNA9, DND1, HSPH1, TIMM17A, HNRNPA1, NOS2,
EEF2, THSD8, SPATA18, RPL8, PTGES3, IARS1, NR2F2, SPTAN1, VPS26A, LRRC24, RPS13, RPL10A, RPL30, GAPDH, LTA4H, MROH5, GNG13, TNFSF15, CFAP74, ITGB1, RPL26, FBXO47, UBXN10, UQCRH, RPP25L,
LGALS2, APOE, TDRD1, VPS52, SH3TC2, OR2A5, IGF2, EPPK1, RPL9, RPS29, TRADD, UNC13C, RPS18, RPL5, ATP8B3, MAS1, EEF1B2, MAB21L1, LYRM1, RTN4, KLRF1, MZT2B, CDCP2, STK31, TXNRD1,
CHMP4A, COX8C, ITIH6, H3C13, EIF4EBP2, S100G, TAGAP, CTH, ZNF804A, EAPP, RPL35A, PABPC1, CIMAP1B, RPF2, WNT10B, RPL13A, VMA12, DLL4, ZNF527, PDF, GGTA1, CLEC14A, RPUSD2, FADS6, SPTBN5,
CLTB, HSP90AA1, CXCR6, ENSA, CHUK, BLOC1S4, TMEM160, FAM86B2, RPL36A, SLC38A2, LCP2, SLC44A4, ZNF654, EIF2S2, RPL35, SHCBP1L, MVK, MED8, RPL41, GPRC5A, SLC38A4, ZP1, PISD, HMGCLL1, FUOM,
SLC25A6, CDC14A, BOD1, ULBP1, GREM2, RPL19, COPS7B, COA3, EPGN, MAP1LC3C, FIMP1, SUN3, FGF17, VAMP4, SDR9C7, PLA2G4D, DNAJA1, SDHD, CFAP206, KIF2B, CCNO, RPL28, TRIB3, ELFN2, CYP3A4,
DNHD1, NPC1L1, RPS6, SLC1A5, P2RY8, C18orf63, TPRN, OR6F1, FOXJ1, KHDRBS1, MCTP1, MAGIX, CARD9, SLC7A1, NTNG1, ID3, BAG3, LACC1, SMARCD2, RXFP1, PTGER3, C9, TMIGD1, PRDX1, APOL3,
N4BP2L2, SAMD11, HAPSTR2, IL1B, NOTCH2NLB, VARS1, PEAR1, CCAR2, RPL10, CORO1B, NTPCR, SLC6A2, RPS17, RPL7, HSDL2, RPS12, C19orf84, DNAJC30, UBE2A, RPL38, GIT2, CCNG1, TNFSF10, ZNF682, CD300LF,
CEBPB, CHAC1, NOTUM, DDC, EFCAB13, PRG2, EIPR1, BTNL9, NYX, CMTM4, EXOSC7, REN, RPS25, SPRR2A, LONRF3, OLIG2, CD55, GALNT2, ALKBH7, TMEM121, RPLP1, HSPA1A, TMCO1, ITGB3BP, MYOM3,
OCSTAMP, DDX53, HPCAL4, ARGFX, SNRPE, PSMD10, HERPUD1, ALOXE3, TAF7, RNF183, ARHGAP10, ASMT, ANXA13, VSIG10L2, RPL37A, UBA52, FKBP1C, EEF1D, TOMM20, EEF1A1, DRC5, PINK1, RBX1, SFRP1, SCRT2,
ERFL, TMEM97, ARMCX5-GPRASP2, GNGT2, RPS10, APTX, RPS11, PSMD14, RPS19, TNFRSF19, TMEM52B, PSG9, AGBL4, SLC7A11, DYNLL2, RPL24, CHRFAM7A, IFT70A, IRX4, RPL7A, PSMB4, AOC2, GPSM1, RGPD1, POLR1E,
TENT5C, RPS23, ADAMTSL2, SARS1, MLC1, C8G, TRIM77, RNF130, SNRPA1, RTL9, HSP90AB1, NPAS3, HSPA8, RPS14, KBTBD12, FAM240A, CLDND1, HHATL, CPN2, ST6GALNAC4, RPS24, FBXO43, ZNF212, PPTC7, PSMA2,
NUDT18, UBB, NPM1, TEX53, CBFA2T3, HAX1, TBPL2, CAGE1, PSAT1, PDLIM3, RPS3A, ACTN2, ZBTB5, DUOXA1, LRCOL1, PFDN5, DDX23, CIBAR2, CSF1R, NDUFB11, FOSB, UBE2B, RPL37, RAB33A, RPL12,
RAB7B, SEL1L3, ALG6, ARC, PNMA8B, BMP3, NYAP2, RPSA, RPS16, COPS6, ATP5PO, RACK1, BCAP31, EN1
